Gene list: Established Environment Carcinogenesis Set2 GSE132329 3
Species: Mus musculus
Database: Enrichr library RNAseq Automatic GEO Signatures Mouse
Study: GSE132329
Set type: genes differentially expressed between conditions of a GEO RNA-seq study

Up-regulated or higher (250):
9530068E07Rik, A2m, Abhd4, Acsl4, Actn1, Adamts2, Aebp1, Agfg1, Ahnak, Ahr, Akr1b8, Angptl4, Anxa1, Anxa2, Anxa3, Arpc2, B4galt5, Bak1, Basp1, Bgn, Bhlhe40, Bmp1, C1qtnf6, CAAA01147332.1, Cacnb3,
Calm2, Capg, Capn2, Capns1, Capzb, Cast, Ccdc80, Ccl6, Ccn2, Ccni, Cd276, Cd44, Cep170, Cers5, Cfb, Cilp, Cldn2, Clic1, Cltc, Cmtm3, Cndp2, Cnih4, Cnn2, Cnn3, Col1a1,
Col1a2, Col5a2, Colgalt1, Cotl1, Cpne1, Cpxm1, Csf1, Ctsh, Ctsk, Cttn, Ctxn1, Cxcl16, Cyba, Cyfip1, Cygb, Cyp4f16, Dpysl3, Dst, Dusp1, Dynll1, Efemp2, Egfr, Emp1, Eno1b, Nbl1,
Fat1, Fblim1, Fcgrt, Fcna, Fhl2, Fkbp1a, Flna, Flnb, Fmod, Fn1, Fstl1, Gm12895, Gm12896, Gm15459, Gm15899, Gm7336, Gnai2, Gpx3, Gpx8, Grb10, H6pd, Hexa, Hif1a, Hilpda, Hmgn1,
Homer3, Hspb1, Ier3, Ifnar1, Ifngr2, Igfbp4, Igfbp7, Il13ra1, Il3ra, Iqgap1, Itgav, Itgb5, Itm2a, Itm2c, Klf2, Laptm4a, Lcn2, Leprot, Lgals1, Lgmn, Lif, Loxl1, Lrrc8a, Lrrk1, Marcksl1,
Mcub, Mef2a, Mfap4, Mfap5, Mfge8, Mgp, Mmp11, Mmp14, Mmp19, Mmp7, Mob1a, Mrc2, Msn, Mtpn, Mtrnr2l7, Mxra8, Myh9, Myl12a, Myof, Nedd9, Nfkbia, Npc2, Nrep, Nrip1, Oasl2,
Olfml3, Parp3, Pdgfrl, Pdlim7, Pdpn, Pea15a, Phlda1, Phldb2, Pik3c2a, Pim1, Plac8, Plat, Plaur, Plin2, Pls3, Pmepa1, Pmm1, Pold4, Postn, Ppp1r18, Cap1, Ptbp3, Ptgs2, Ptprs, Rab12,
Rab31, Rab34, Ralb, Rbm3, Rbms1, Rbp1, Rcn3, Rdh10, Rhoc, Rin2, Rnf145, Rnf19b, Rnps1-ps, RP23-402O17.1, RP24-560O24.2, Rps2-ps10, Rras, Rtn4, S100a10, S100a11, S100a6, Scn1b, Sdc1, Sec16b, Selenon,
Septin2, Serpinb9, Serpine2, Serpinf1, Sesn3, Sfrp1, Sh3bgrl3, Sh3glb1, Sh3pxd2b, Slc25a24, Slc25a4, Slc6a8, Smim3, Soat1, Socs2, Sox4, Sphk1, Spon1, St6gal1, Sulf2, Tax1bp3, Tbc1d2b, Tcim, Tgfbi, Tgfbr1,
Tgfbr2, Thbs1, Thbs2, Thbs4, Tmem123, Tmem176a, Tmem43, Tmsb10, Tmsb4x, Tnc, Tnfaip1, Tpbg, Tpm1, Tpm4, Trip12, Tspan3, Tspan4, Tspo, Ttc3, Ube2n, Vcl, Vwa5a, Wdr1, Wls, Ywhah

Down-regulated or lower (250):
1810018F18Rik, Abcb6, Acacb, Adhfe1, Adk, Afm, Aldh6a1, Aldoc, Ambp, Amy1, Amy2-ps1, Amy2a1, Amy2a2, Amy2a3, Amy2a4, Amy2a5, Amy2b, Ang, Aplp1, Aqp12, Aqp8, Arhgdig, Asb16, Atp2c2, Azgp1,
Bcat2, Bckdhb, Bckdk, Bhlha15, Bmp3, Bmp7, Brsk2, C1rl, Cabp2, Cbfa2t3, Cbs, Ccdc149, Ccnd1, Ccpg1, Cdc25a, Cdhr2, Cel, Cela1, Cela3b, Chchd10, Chga, Clps, Cobl, Coq8a, Cpa1,
Cpa2, Cracr2b, Cth, Ctrc, Ctrl, Cuzd1, Cyb5b, Cyfip2, Cpn1, Cyp39a1, Dagla, Dbt, Dcdc2a, Deaf1, Derl3, Dhx34, Dnajb11, Dnajc3, Gpt, Dpysl4, Dtnb, Dtx1, Dusp26, Dynll2, Edaradd,
Edem1, Egf, Ero1b, Erp27, Fads6, Fetub, Fgfr3, Fkbp2, Foxred2, Gabra4, Gal, Galnt6, Gamt, Gatm, Gcat, Gcc1, Gcdh, Ggh, Ggta1, Gjb1, Gls2, Gm10109, Gm3375, Gna14, Gnmt,
Gstk1, Gstm1, Gstm7, Gstt3, Gtf3c5, Hamp2, Hapln4, Herpud1, Hibch, Hsbp1l1, Hsd17b13, Irak1, Itih2, Itih4, Jtb, Klb, Klf15, Klk1, Klk1b11, Klk1b24, Klk1b3, Klk1b4, Klk1b5, Kyat3, Larp1,
Larp1b, Lcat, Lcmt1, Lifr, Lzts3, Macrod1, Magt1, Mast3, Mat1a, Mccc2, Mcrip2, Mknk1, Mmut, Msrb1, Mthfd2, Nat8, Nat8f1, Nipal3, Nphs1, Nucb2, Ogfod2, Orai2, Os9, Otud3, P2rx1,
P2ry14, Pabpc4, Padi2, Pah, Paip2b, Parm1, Pbld2, Pcca, Pccb, Pck2, Pcx, Pdcd4, Pdia2, Pdk1, Pecr, Ggt1, Phgdh, Pim3, Pla2g1b, Pnlip, Pomgnt2, Ppard, Ppp1r1b, Prom2, Prox1,
Prpsap1, Prss1, Prss1l, Prss2, Prss3, Try4, Prss3b, Prss53, Psat1, Psmb10, Ptger3, Ptprn2, Pycr2, Qsox2, Rab26, Rab27a, Rab3d, Rap1gap, Reep5, Reg3d, Rfng, Rnase1, Rph3al, Sdf2l1, Sec11c, Sel1l,
Serpini1, Serpini2, Sfxn2, Shank2, Shisal1, Sil1, Slc16a5, Slc25a35, Slc26a6, Slc30a2, Slc31a2, Slc35h1, Slc38a3, Slc39a11, Slc39a5, Slc41a1, Slc6a9, Slc7a3, Slc7a8, Smoc1, Sostdc1, Spdef, Spmip11, Spns2, Ssr4,
Sstr2, Stard7, Svip, Sycn, Syt3, Tbc1d30, Tbccd1, Tent5c, Tff2, Tle6, Tmed11, Tmed6, Tmem97, Tmt1a, Trabd, Trim50, Try10, Tsga10ip, Tspan13, Ttr, Ttyh1, Vipr1, Vtn, Zg16
